Set: CPC013 HCC515 6H-BRD-K58900438-10.0
Species: Homo sapiens
Database: Enrichr library LINCS L1000 Chem Pert
Set type: genes differentially expressed after treatment with a drug or compound
Resource: https://clue.io/

Up-regulated or higher (36):
ABHD6, ADCK2, APOC4, ARHGAP11A, ASGR2, BBS7, BSPRY, DICER1, EDEM1, EYA2, GM2A, HSP90B1, HSPH1, IFNW1, IGFBP2, IGHM, KIF15, LMO4, MELK, NFKBIE, NPM1, NPM3, NREP, NRG1, PDIA6,
PHC1, PHGDH, PKLR, POLG2, REEP4, RPL39L, SCARB1, STIMATE, UBE3B, ZNF586, ZSCAN18

Down-regulated or lower (20):
- AFF3 (ALF transcription elongation factor 3)
- AMDHD2 (amidohydrolase domain containing 2)
- ANK2 (ankyrin 2)
- CARMIL1 (capping protein regulator and myosin 1 linker 1)
- CASKIN2 (CASK interacting protein 2)
- CEND1 (cell cycle exit and neuronal differentiation 1)
- CLN5 (CLN5 lysosomal BMP synthase)
- CNOT4 (CCR4-NOT transcription complex subunit 4)
- DAXX (death domain associated protein)
- DCP1A (decapping mRNA 1A)
- DNAH3 (dynein axonemal heavy chain 3)
- DTNA (dystrobrevin alpha)
- GSTZ1 (glutathione S-transferase zeta 1)
- HAVCR1 (hepatitis A virus cellular receptor 1)
- LYRM9 (LYR motif containing 9)
- MBNL1 (muscleblind like splicing regulator 1)
- MYC (MYC proto-oncogene, bHLH transcription factor)
- OGFRL1 (opioid growth factor receptor like 1)
- RAB13 (RAB13, member RAS oncogene family)
- STAMBP (STAM binding protein)
